Time Course Msc Osteogenesis GSE129036 1
Homo sapiens, Enrichr library RNAseq Automatic GEO Signatures Human

Study: GSE129036
Set type: genes differentially expressed between conditions of a GEO RNA-seq study

Up-regulated or higher (250):
GPC1, TRIM58, KIFC2, SEC62, LAMA5, SIM2, HLA-DMA, LRCH2, NPM1P40, CNTNAP3P2, MIGA1, ZDHHC17, UGGT2, ALG11, UQCRFS1P1, SLMAP, TBC1D3C, OXTR, TSPAN9, CDIP1, H2BC21, SACK1H, SBDSP1, PCDHB6, XKR6,
TM2D2, ITGA6, SUSD5, SPESP1, LINC02210, PLD5, PNMA8A, POLRMTP1, FBXO44, SEMA5A, FAM171A2, PALS1, TCFL5, MGAM, MYH3, NICOL1, PLAG1, TOR4A, GATD3, PERP, SIGIRR, ZFHX2, SNHG32, BTBD9, SEZ6L2,
NOMO1, SERPINH1P1, PODXL2, NR3C2, PDE11A, ADGRL1, SCRG1, ACTG2, RP11-371A22.1, SEC11C, CEMIP2, TMEM245, MEIS3, CDK6, PRDX6, FAM199X, TNNT2, NKX6-1, ADD2, CNIH1, YIPF6, TNFSF4, PRRG1, NPTXR, TAF13,
GALNT10, KLHL7, QPCTL, SLC20A2, THBD, FAT1, ITGB1, LMBRD2, ZMPSTE24, ANXA8L1, PCDHGA11, IGF2BP3, RP4-765C7.2, RO60, CADPS, ARFGEF3, SLC25A23, CECR7, NRXN3, CD2AP, HCG4P5, SRD5A1, HSD17B6, CLBA1, GAB3,
CHURC1, GPR155, LRP12, SARAF, TRAPPC4, HTATSF1P2, EDEM3, TLL2, LEMD3, CDH13, NALF1, RASSF7, RP11-1070B7.2, EPB41L3, ACOT1, OLFM1, NBPF1, S1PR1, ORMDL3, TMEM59L, TMX3, MAP7D2, SIM1, DNAH2, AGRN,
SYDE2, ADAM23, ADAM9, OGFRL1, RP11-1070B7.1, PWP2, CTXN1, MYLK3, WDR48, ATP1B3, DUSP4, GFPT1, PHF20, NBEAL1, TTC9, MDGA1, PCDH10, PDZD2, RP11-219A15.1, SYNGR1, MARCHF9, NACC2, TINAGL1, TOR1B, RP11-113I24.1,
KRT7, SSTR1, MICA, ATP7A, EPHA5, ABCA3, NBEA, TVP23C, CCDC144A, PIGN, CD151, FBXO32, RAB21, AC240274.1, SYT1, UCHL1, CCDC50, FGF23, SLC2A11, SFT2D1, C5orf46, RP11-1070B7.3, ANXA8, UBFD1, BCR,
RP11-231C14.4, SNAPC3, RP11-692N5.2, FRG1EP, TMSB4XP6, USP32P1, PLOD2, SCN9A, IGF2BP1, EEF1GP1, COL4A5, ADAM10, PIP5K1C, ARHGAP45, KLHL29, PLXNA3, IFNGR2, PCDHGA5, PCDH7, RP11-274B21.12, LRP6, BEND3P1, PLPPR2, HTR1F, APC2,
ITGA8, LOC102724560, APBB2, TMEM259, A1BG, NAIP, EPOP, PAPPA, SPCS3, STEAP2, PIK3C2A, FBXW8, C5orf24, PLA2R1, PLEC, AP2S1, CNTNAP3, FNDC3B, PSTPIP2, RGS11, AHNAK2, RP11-977G19.10, JUP, AQP1, SNX11,
G3BP2, CD36, CHD6, DYNLT3, DSG2, PCDHA7, CCND2, RSF1, PRKCI, CDKN2A, RP11-619A10.1, TMEM200A, RAP1GAP2, C1orf52, BAIAP2L1, UTP14C, NPAS2, ZNF497, HCN2, PSTPIP1, ZNF580, EVI5, LRRC37A, PHLPP1, ECE1

Down-regulated or lower (250):
FAM218A, ATIC, UBR7, PPARD, FANCE, HMGN2, MNS1, FAM86C1P, STMN1, SYNDIG1, CASP7, STX8, IQGAP3, ALG8, HENMT1, ARL6IP1, RCAN2, NEMP1, TTC4P1, BRCA2, SLC37A4, MTND2P28, LITAF, SCMH1, NR2C2AP,
APOBEC3G, GSTM4, GMPS, RNF212, IRX3, HYLS1, FAM149B1, CEP55, NRM, NDC80, MGST1, ERAP2, PNMA2, CDK2, BOC, NDNF, RP11-366M4.11, TIMELESS, MCM4, ZNF391, CCAR2, PSRC1, RGPD8, NUP62, CDK1,
F2R, NEMP2, PCNA, CCDC18, CNTRL, FAM149A, LRRC37A4P, HDAC3, SFMBT1, ARPIN-AP3S2, LY6E, CD4, MAPK13, PTPN20, ARL17A, TSFM, RP11-452G18.2, CATSPERT, PCDHGB6, DDX11, COPG2, TRIM61, CDC25B, ACSS3, SMC4,
EML1, SLC49A3, FLOT1, CNTROB, PRTG, SLC25A43, UNC5C, LRRC61, NAGA, PPT1, TAF1B, CNRIP1, TRERF1, HNRNPF, TPX2, OCIAD2, LRP11, DTX3, ARHGEF35, CIB2, CTDSP2, MOV10, BIRC5, PHYHD1, CASP2,
LRRC15, TCEAL7, DOCK2, PLD2, HSPA12A, CENPF, SPC24, RRP7BP, RAB8A, HMGB2, RHNO1, APCDD1L, PHF19, PPIEL, DSCC1, HTRA3, MAZ, PUDP, GSDMD, RRM2, CHI3L1, TNFRSF10A, HERC6, VPS52, IFITM2,
INPP5F, DEK, EPHA3, CENPA, CIZ1, TOX, LZTS1, COL10A1, CCNB2, PRIM1, DHRS11, LIN7A, CDKN2C, INPP1, EFS, CPE, FAH, CENPE, ZNF439, AMPH, USP32P2, MDFI, NDUFV3, RAB27A, CBR3,
GALM, H6PD, HACD4, TCF19, NRN1, FOXM1, MAD2L2, ARHGEF34P, AKR1B1, NUDT1, PTPRE, IGDCC4, RPL39L, MELK, KIF20A, CDK11A, MCM7, KIF22, PRIM2, ZNF662, CCDC74A, CRIP1, NCAPD2, HNRNPUL1, ZNF793,
RPS2P5, HAUS4, PHC1, POT1, ANLN, EIF5AL1, ARHGEF5, OXA1L, TK1, TTLL12, CCDC8, BTG3, NEO1, MKI67, RIBC2, PPP2R5D, ATL1, KIF20B, TOP2A, ST7L, NSD2, ALG9, FES, NUP85, CDA,
SPAG5, NEURL1B, ALX1, ARPIN, NUDT2, TYMS, TNFAIP2, DHFR, PLIN2, RCN1P2, RACGAP1, NUDT12, ZNF880, QNG1, ZNF334, EFNA5, RBBP7, ERCC1, DAXX, EYA4, PNPLA4, SAMD9, MAPRE2, CADPS2, POLD3,
ADGRL4, OR2A9P, PRC1, AC098614.2, HCLS1, TEDC1, ASH2L, TACC3, ENPP2, ZNF135, MCM6, HJURP, RBBP8, PIMREG, RGN, COQ2, EMILIN2, MOK, PLTP, RBPMS2, EEIG2, ECHDC3, ADORA1, AEBP1, RP11-848P1.9
